# Set Elucidating 1A Pi3K GSE161375 2

Organism: Mus musculus
Source: Enrichr library RNAseq Automatic GEO Signatures Mouse
Set type: genes differentially expressed between conditions of a GEO RNA-seq study

Up-regulated or higher (250):
Tbx6 Iigp1 Akr1c13 Scai Pim2 Tenm4 Gm20696 Ifitm1 Lrch2 Clnk Rtp3 Sox12 Eng Dlg3 Selp Lhcgr Ifitm3 Rrp36 Clcn6 Slc24a1 Anpep Spryd3 Smarcb1 Sgce Elovl6
Bcam Twnk Ldhd Adam5 Tbc1d4 Il12rb2 Epb41l4b Cavin1 L3mbtl1 Klf9 Col4a2 Faah Mex3a Akr1c12 Dhrs3 Podxl Ncam2 Ifi203 Ppp1r9b Rab11fip3 Socs2 Col4a1 Robo4 Rabep1 Apob
Slc7a8 N4bp2 Agpat3 D630039A03Rik BC106179 Tmem176b Ubl7 Ranbp17 Dennd5b Slc41a1 Rorc Tie1 Glul Krt18 Mtmr9 Gprasp2 Gvin5 Apoe Ptpn21 Rbfox2 Mllt6 Cpne8 Coro2b Gabarapl1 Myh10
Slc43a1 Fgd5 Cyp20a1 Kctd17 Ikzf2 Enah Clip2 Npdc1 Akt3 Shank3 Cd74 Oasl2 Myof Cnksr3 Tmem268 Sord Gvin2 Tbc1d16 Spred2 Galnt10 Gpank1 Foxo4 Cxxc5 Igsf10 Rell2
Hdac9 Stk39 Drc4 Gabbr1 Gbp5 F11r Fut7 Itpr2 Ppfibp1 Eeig1 Pou2af3 Tjp1 Hid1 Tjp2 Fmnl2 Gnb4 Rps12l1 1700025G04Rik Ltb Abcc3 Tgtp1 Gimap3 Angpt1 Timp3 Nipsnap2
Mpp2 Mrtfb Rin2 Muc6 Trim47 Sgms1 Serpina3f Sash1 Rora Gm6863 Ppp2r3a Filip1l Cracd Mpzl1 Anxa6 RP23-385F3.1 Asb13 Cldn12 Cish Dip2c Gm4767 Ikzf4 Serpina3g GM13225 Thrb
Gm3375 Sdsl Gimap4 Stxbp6 Glis2 Gm5113 Cd2ap Ssh1 Gimap6 Gm21411 Megf8 Tbxas1 Deptor Prxl2a Evc2 Rbpms Mprip Arl3 Dst Cdip1 Ccn3 Scarf1 Slc37a1 Selenop Epb41l1
Rab4a Arhgap23 F2r Crim1 Gm26587 Mycn Lfng Zfp521 Coro2a Pate14 Irf4 Tada3 Gm16503 Xkr6 Aff3 Cacnb2 Bcat1 Adgrg1 Zfp57 Plxdc2 Gimap1 Ptgdr2 Eps8 Fbxl20 Hoxa3
Rcn3 Cdcp1 Fads2 P3h3 Abhd4 Mfge8 Emilin2 Bicdl1 Eno1b Mccc1 Kcnk5 Large2 Tmem238 Setd7 Abcg1 Arhgef18 Tsen54 Myl10 Map7 Ak1 Cplx2 Basp1 Nol4l Meis1 Slc18a2
Bmpr2 Patj Ecm1 Rbms2 Qtrt2 Ppp1r26 Ssbp2 Slfn9 Plekha5 Pclo Eya2 Tmem63b Ctnnal1 Msi2 Etv5 Ankrd23 Errfi1 Obsl1 Zfp979 Irs2 D630045J12Rik Tgm2 Pglyrp2 Rgs7bp Ca2

Down-regulated or lower (250):
Cd44, 4930438A08Rik, Rnasek, Ms4a3, Hspa5, Gm21093, Rab44, Rps6ka1, Man2a1, Cebpd, Mpo, Mcpt8, Ctsb, Nostrin, Tmsb4x, Cited4, Pgd, Anxa3, Dstn, Siglece, Alas1, Csf3r, Cdc45, Ndufb10, Actn1,
Lnpk, Gca, H2bc24, Ncam1, Nkg7, Hlx, Mgam, Cnn3, Rps6ka2, Racgap1, Pcyox1, Slc28a2, Itgal, Znhit1, Trem3, Capza1, Ctsg, Pfkfb4, Gen1, Cyrib, Agps, Rnpep, Gng12, Aspm, Fgl2,
Mapkapk3, Lyst, Kif15, Ncf4, Clec12a, Pram1, Ly6c2, Tada2b, Afap1, Tent5a, Clec4a2, Vsir, Cenpe, Nucb2, Scnn1a, Ifngr1, Rasgrp2, Cfp, Ero1a, Sirt7, Wdhd1, Pglyrp1, Clec5a, Celsr3, Ncf1,
Rhob, Anxa1, C3, Eno1, Gsr, Ighm, Asap1, Chdh, Gas7, Abcd2, Rgcc, Gpr160, Sort1, Slpi, Brip1, Xdh, BC035044, Hvcn1, Ccno, Arhgap19, CR974586.2, Ube2c, Elane, Baz1a, Stom,
Olr1, Ets1, F13a1, Tmem43, Cit, mt-Co1, Kif4, Gbe1, Slc16a10, Siglecf, Nedd9, Sema4a, Rflnb, Mefv, Trav13-5, Prss57, Mgat5, Gm13167, Cdca8, Slc8b1, Gda, Ptgr1, mt-Atp6, Ckap4, Gys1,
Slc25a37, Gm7418, Prdx5, Zdhhc20, Ypel5, Myo1f, Prkcb, Svip, Cybb, Cst7, Tyrobp, Sun2, Gstm1, Sgms2, Acp3, Cd24a, Plk1, Prtn3, G6pdx, Prom1, Tpx2, Ppp1r3e, B4galt6, Dgat2, Cxcl10,
Sp140, Kcnj2, H2bc9, Atrn, Cdk6, Adgrg3, Igsf6, Cebpa, Neu1, Dtx4, Abhd5, Mki67, Serpinb1a, Tmx4, Sell, Ccnb2, Pcyt1a, Cdkn2c, Tmem50b, H2bc15, Tom1, Plek, Gfi1, Tmem141, Hdc,
Abca13, Nhsl2, Vcam1, Tmed3, Lbp, B4galnt1, Aurka, Cpeb4, Aoah, Rbpj-ps3, Sgo2a, Ptger2, Smc4, AB124611, Ceacam1, Cyba, Msantd3, Fcgr3, Ap3s1, Pif1, Cd180, Mrgpra2b, Tspan2, Nuf2, Stard5,
Atp5mc1, Lta4h, Pxylp1, Hp, E2f8, Kpna2, Tuba4a, Usp24, Rnf43, Atg12, Hacd2, P2ry2, Cebpe, Rac2, Sqor, Nlrp3, Rhou, Gadd45a, Pmaip1, H2bc23, Tspoap1, Syne1, Cxcr4, Plod3, Fcer1g,
Nin, Gla, S100a8, Lin28a, Megf9, Fcnb, Gsn, Hk3, Sorl1, Akna, Rrm2, Rbms1, Cd37, Igf2r, Csgalnact2, Atp8b4, Hmgn2, Chd7, Hmgb2, Itgam, H2ac15, Rhog, Aurkb, Knl1, Slco3a1

Study: GSE161375
